Organism: Homo sapiens
Source: Enrichr library LINCS L1000 Chem Pert
Set type: genes differentially expressed after treatment with a drug or compound
Resource: https://clue.io/

Up-regulated or higher (135):
- BBLN (bublin coiled coil protein)
- RELB (RELB proto-oncogene, NF-kB subunit)
- E2F8 (E2F transcription factor 8)
- MKNK1 (MAPK interacting serine/threonine kinase 1)
- ADH5 (alcohol dehydrogenase 5 (class III), chi polypeptide)
- UCP3 (uncoupling protein 3)
- CEP104 (centrosomal protein 104)
- IQGAP1 (IQ motif containing GTPase activating protein 1)
- ING1 (inhibitor of growth family member 1)
- TRAPPC13 (trafficking protein particle complex subunit 13)
- RTF2 (replication termination factor 2)
- AKAP13 (A-kinase anchoring protein 13)
- APRT (adenine phosphoribosyltransferase)
- SPICE1 (spindle and centriole associated protein 1)
- CAD (carbamoyl-phosphate synthetase 2, aspartate transcarbamylase, and dihydroorotase)
- NPC1 (NPC intracellular cholesterol transporter 1)
- BBC3 (BCL2 binding component 3)
- PPP1R14B (protein phosphatase 1 regulatory inhibitor subunit 14B)
- TBC1D1 (TBC1 domain family member 1)
- TG (thyroglobulin)
- CDC42EP1 (CDC42 effector protein 1)
- NR2E3 (nuclear receptor subfamily 2 group E member 3)
- JAG2 (jagged canonical Notch ligand 2)
- EIF2B3 (eukaryotic translation initiation factor 2B subunit gamma)
- EGFR (epidermal growth factor receptor)
- ISG20L2 (interferon stimulated exonuclease gene 20 like 2)
- ITGB5 (integrin subunit beta 5)
- IARS2 (isoleucyl-tRNA synthetase 2, mitochondrial)
- IGSF3 (immunoglobulin superfamily member 3)
- RALBP1 (ralA binding protein 1)
- CPD (carboxypeptidase D)
- MBNL1 (muscleblind like splicing regulator 1)
- DICER1 (dicer 1, ribonuclease III)
- AGPAT5 (1-acylglycerol-3-phosphate O-acyltransferase 5)
- PPFIBP2 (PPFIB scaffold protein 2)
- DR1 (down-regulator of transcription 1)
- TM4SF1 (transmembrane 4 L six family member 1)
- KDM4A (lysine demethylase 4A)
- ATP6V0A1 (ATPase H+ transporting V0 subunit a1)
- BICD2 (BICD cargo adaptor 2)
- RNF19A (ring finger protein 19A, RBR E3 ubiquitin protein ligase)
- ATP5MJ (ATP synthase membrane subunit j)
- TMEM230 (transmembrane protein 230)
- HLA-DRA (major histocompatibility complex, class II, DR alpha)
- BID (BH3 interacting domain death agonist)
- LEPR (leptin receptor)
- INVS (inversin)
- GCLC (glutamate-cysteine ligase catalytic subunit)
- APOL5 (apolipoprotein L5)
- ABCC5 (ATP binding cassette subfamily C member 5)
- CEP76 (centrosomal protein 76)
- GNRHR (gonadotropin releasing hormone receptor)
- CD4 (CD4 molecule)
- ENPP1 (ectonucleotide pyrophosphatase/phosphodiesterase 1)
- TALDO1 (transaldolase 1)
- CDC14B (cell division cycle 14B)
- JUN (Jun proto-oncogene, AP-1 transcription factor subunit)
- FBXO24 (F-box protein 24)
- RENBP (renin binding protein)
- PLCE1 (phospholipase C epsilon 1)
- CIZ1 (CDKN1A interacting zinc finger protein 1)
- IL13RA1 (interleukin 13 receptor subunit alpha 1)
- LCOR (ligand dependent nuclear receptor corepressor)
- CLEC4A (C-type lectin domain family 4 member A)
- REEP4 (receptor accessory protein 4)
- DBT (dihydrolipoamide branched chain transacylase E2)
- GRM1 (glutamate metabotropic receptor 1)
- KRT31 (keratin 31)
- TANC2 (tetratricopeptide repeat, ankyrin repeat and coiled-coil containing 2)
- TRIM44 (TRIM family member 44)
- C11orf58 (chromosome 11 open reading frame 58)
- KARS1 (lysyl-tRNA synthetase 1)
- GNL3L (G protein nucleolar 3 like)
- B9D1 (B9 domain containing 1)
- FAXDC2 (fatty acid hydroxylase domain containing 2)
- SYT11 (synaptotagmin 11)
- GYG2 (glycogenin 2)
- ANXA11 (annexin A11)
- WASHC3 (WASH complex subunit 3)
- BAZ2A (bromodomain adjacent to zinc finger domain 2A)
- LRRC15 (leucine rich repeat containing 15)
- APOE (apolipoprotein E)
- SIGLEC8 (sialic acid binding Ig like lectin 8)
- BMP7 (bone morphogenetic protein 7)
- CHP2 (calcineurin like EF-hand protein 2)
- NR4A3 (nuclear receptor subfamily 4 group A member 3)
- CCKBR (cholecystokinin B receptor)
- KCNK7 (potassium two pore domain channel subfamily K member 7)
- KLHL27 (kelch like family member 27)
- DOCK5 (dedicator of cytokinesis 5)
- PLA2G2E (phospholipase A2 group IIE)
- HAVCR1 (hepatitis A virus cellular receptor 1)
- SYT1 (synaptotagmin 1)
- MAU2 (MAU2 sister chromatid cohesion factor)
- MEAK7 (MTOR associated protein MEAK7)
- APMAP (adipocyte plasma membrane associated protein)
- FGFR4 (fibroblast growth factor receptor 4)
- CLIC1 (CLIC family member 1)
- ASRGL1 (asparaginase and isoaspartyl peptidase 1)
- LGALS8 (galectin 8)
- GRIK1 (glutamate ionotropic receptor kainate type subunit 1)
- NPRL3 (NPR3 like, GATOR1 complex subunit)
- ITCH (itchy E3 ubiquitin protein ligase)
- IFRD1 (interferon related developmental regulator 1)
- ACVR2A (activin A receptor type 2A)
- INF2 (inverted formin 2)
- RELA (RELA proto-oncogene, NF-kB subunit)
- DTNA (dystrobrevin alpha)
- ARHGAP11A (Rho GTPase activating protein 11A)
- COL11A1 (collagen type XI alpha 1 chain)
- DAPK1 (death associated protein kinase 1)
- MARS1 (methionyl-tRNA synthetase 1)
- PAGR1 (PAXIP1 associated glutamate rich protein 1)
- ENTREP3 (endosomal transmembrane epsin interactor 3)
- TBX10 (T-box transcription factor 10)
- AQP7 (aquaporin 7)
- IKBKB (inhibitor of nuclear factor kappa B kinase subunit beta)
- ZNF669 (zinc finger protein 669)
- PLPBP (pyridoxal phosphate binding protein)
- MPP3 (MAGUK p55 scaffold protein 3)
- DSN1 (DSN1 component of MIS12 kinetochore complex)
- NPEPL1 (aminopeptidase like 1)
- IFT122 (intraflagellar transport 122)
- KCNK5 (potassium two pore domain channel subfamily K member 5)
- ZKSCAN5 (zinc finger with KRAB and SCAN domains 5)
- CTNNA2 (catenin alpha 2)
- HACL2 (2-hydroxyacyl-CoA lyase 2)
- HHLA1 (HHLA1 neighbor of OC90)
- HNRNPA3 (heterogeneous nuclear ribonucleoprotein A3)
- HSPA13 (heat shock protein family A (Hsp70) member 13)
- ZDHHC11 (zDHHC palmitoyltransferase 11)
- KCNJ12 (potassium inwardly rectifying channel subfamily J member 12)
- PGAM1 (phosphoglycerate mutase 1)
- MRM2 (mitochondrial rRNA methyltransferase 2)
- GOLGA2 (golgin A2)

Down-regulated or lower (86):
ABCA5, ABCA6, ADA, ADCK2, ADD3, ADRA1A, ADRB3, AP1M2, APBB2, ARG2, ARMCX1, ARPC2, ARRB2, ART3, ASF1A, ASGR2, ATP13A1, ATXN10, B3GALT1, BBX, BHMT2, BIRC3, BMAL1, BMP2K, CACNA1A,
CBS, CCL5, CD207, CDKN2D, CDT1, CHD7, CLDN18, CMA1, CXXC1, DHRS2, DLEC1, DNAI2, DPY19L2P2, DPYD, DRD1, ESS2, EXO5, FAM120A, FAM149B1, FDFT1, FZD8, G3BP2, GAS2, GJB5, HCG4,
HLF, HNF4A, HSPG2, ICAM3, IDUA, IFT81, IL16, IL17RC, INVS, KAZALD1, KDM4C, KIF1B, KNOP1, KYAT3, LCN2, LINC00312, MAST2, MFNG, NRF1, NUDT7, OR2W1, P4HA2, PHKA1, RAC2, RANBP3,
RASGRP2, RMC1, RNF34, SCARB1, SESN1, SH3BP5, SMARCD2, TACC2, TADA3, THRA, ZNF91

Gene set: CPC006 HT115 6H-l-690,488-10.0
